Almonertinib (mesylate)_J82
Homo sapiens, Harmonizome dataset Tahoe Therapeutics Tahoe 100M Perturbation Atlas

Almonertinib (mesylate) perturbation in J82 cell line (Tahoe Therapeutics)

Set type: drug perturbation
Association: gene-drug perturbation associations by differential expression of gene following drug perturbation
Measurement: gene expression by RNA-seq

Increased expression (100):
- EXT1 (exostosin glycosyltransferase 1)
- FN1 (fibronectin 1)
- SERPINE1 (serpin family E member 1)
- HLA-B (major histocompatibility complex, class I, B)
- HNRNPA2B1 (heterogeneous nuclear ribonucleoprotein A2/B1)
- HSPA5 (heat shock protein family A (Hsp70) member 5)
- NAMPT (nicotinamide phosphoribosyltransferase)
- GAPDH (glyceraldehyde-3-phosphate dehydrogenase)
- ZNF841 (zinc finger protein 841)
- LAMC1 (laminin subunit gamma 1)
- FOSL1 (FOS like 1, AP-1 transcription factor subunit)
- TPM3 (tropomyosin 3)
- PFN1 (profilin 1)
- RPL23 (ribosomal protein L23)
- PABPC1 (poly(A) binding protein cytoplasmic 1)
- KLF7 (KLF transcription factor 7)
- FLNB (filamin B)
- HMGA1 (high mobility group AT-hook 1)
- LDHA (lactate dehydrogenase A)
- EEF1G (eukaryotic translation elongation factor 1 gamma)
- MYH9 (myosin heavy chain 9)
- ANXA1 (annexin A1)
- RPL26 (ribosomal protein L26)
- COL5A1 (collagen type V alpha 1 chain)
- MT1X (metallothionein 1X)
- HNRNPA1 (heterogeneous nuclear ribonucleoprotein A1)
- HMGB2 (high mobility group box 2)
- RND3 (Rho family GTPase 3)
- RPL13A (ribosomal protein L13a)
- FLNA (filamin A)
- HLA-C (major histocompatibility complex, class I, C)
- SMAD3 (SMAD family member 3)
- CALR (calreticulin)
- SFPQ (splicing factor proline and glutamine rich)
- CD59 (CD59 molecule (CD59 blood group))
- IFI6 (interferon alpha inducible protein 6)
- RPL5 (ribosomal protein L5)
- DCBLD2 (discoidin, CUB and LCCL domain containing 2)
- GANAB (glucosidase II alpha subunit)
- MARCKS (myristoylated alanine rich protein kinase C substrate)
- PHLDB2 (pleckstrin homology like domain family B member 2)
- KLF6 (KLF transcription factor 6)
- NFKBIZ (NFKB inhibitor zeta)
- RPL35 (ribosomal protein L35)
- ASAP1 (ArfGAP with SH3 domain, ankyrin repeat and PH domain 1)
- RPL12 (ribosomal protein L12)
- UBC (ubiquitin C)
- RPL6 (ribosomal protein L6)
- STC2 (stanniocalcin 2)
- HIF1A (hypoxia inducible factor 1 subunit alpha)
- MYL6 (myosin light chain 6)
- COL4A2 (collagen type IV alpha 2 chain)
- ABL2 (ABL proto-oncogene 2, non-receptor tyrosine kinase)
- NCKAP1 (NCK associated protein 1)
- RPS8 (ribosomal protein S8)
- PLEC (plectin)
- RPS3 (ribosomal protein S3)
- NUP58 (nucleoporin 58)
- RPS21 (ribosomal protein S21)
- HNRNPK (heterogeneous nuclear ribonucleoprotein K)
- PCBP2 (poly(rC) binding protein 2)
- PSMD2 (proteasome 26S subunit ubiquitin receptor, non-ATPase 2)
- EIF3H (eukaryotic translation initiation factor 3 subunit H)
- MCL1 (MCL1 apoptosis regulator, BCL2 family member)
- TPT1 (tumor protein, translationally-controlled 1)
- FAM219A (family with sequence similarity 219 member A)
- SPTAN1 (spectrin alpha, non-erythrocytic 1)
- VASP (vasodilator stimulated phosphoprotein)
- PHACTR1 (phosphatase and actin regulator 1)
- PPP1R15A (protein phosphatase 1 regulatory subunit 15A)
- RPLP2 (ribosomal protein lateral stalk subunit P2)
- SDC4 (syndecan 4)
- SLC2A3 (solute carrier family 2 member 3)
- HLA-A (major histocompatibility complex, class I, A)
- TXNRD1 (thioredoxin reductase 1)
- RPL36A (ribosomal protein L36a)
- PPP1R15B (protein phosphatase 1 regulatory subunit 15B)
- CTSD (cathepsin D)
- YBX1 (Y-box binding protein 1)
- CCBE1 (collagen and calcium binding EGF domains 1)
- RPL18 (ribosomal protein L18)
- IFITM1 (interferon induced transmembrane protein 1)
- STAT1 (signal transducer and activator of transcription 1)
- THSD4 (thrombospondin type 1 domain containing 4)
- CNBP (CCHC-type zinc finger nucleic acid binding protein)
- RPL37A (ribosomal protein L37a)
- OS9 (OS9 endoplasmic reticulum lectin)
- MPRIP (myosin phosphatase Rho interacting protein)
- RALY (RALY heterogeneous nuclear ribonucleoprotein)
- RASA2 (RAS p21 protein activator 2)
- KRT8 (keratin 8)
- PTK2 (protein tyrosine kinase 2)
- ABTB2 (ankyrin repeat and BTB domain containing 2)
- FOXJ3 (forkhead box J3)
- RPS19 (ribosomal protein S19)
- CFB (complement factor B)
- GATA2 (GATA binding protein 2)
- ACTN4 (actinin alpha 4)
- B4GALT5 (beta-1,4-galactosyltransferase 5)
- CALU (calumenin)

Decreased expression (100):
FTH1 FTL TRIO NALF1 AKAP12 PLOD2 PLIN2 DLG1 ARF4 B2M GBE1 F3 COPA VEGFA GLIS3 INTS6 BTG1 PDIA3 PTBP3 SLC12A8 PTMA YWHAB ITGB1 CD44 COPB1
CANX VIM BZW1 ZBTB20 RHOA DIAPH3 CLIC4 GOLGB1 SCD TMEM165 HSP90AA1 CENPF SDK1 OSMR UGCG SETX LMAN1 SULF1 ZMYM2 SRRM2 PKM VDAC1 ADM UBA6 TFPI
UACA RBPJ ENO2 MYOF TOP2A HNRNPC TPM4 HSP90B1 KPNB1 TRPC4 SF3B1 RAP1B VCL CALM1 SLIT2 SLC25A36 ZCCHC7 LOC112694756 PACS1 TGFB2 ZRANB2 HPS3 PARD3B RBMS3 GDI2
PBX3 STAT3 PJA2 PTPN14 ASH1L RHOBTB3 THOC2 NFE2L2 ECPAS ARFGEF2 DEK MATR3 APLP2 ZSWIM6 P4HA1 MMP12 CLIP1 SSR1 SENP5 SNX14 GFPT1 RB1 YWHAZ SUCO GOSR1
